Organism: Homo sapiens
Source: Harmonizome dataset Tahoe Therapeutics Tahoe 100M Perturbation Atlas
Set type: drug perturbation
Association: gene-drug perturbation associations by differential expression of gene following drug perturbation
Measurement: gene expression by RNA-seq

Increased expression (100):
- DDX1 (DEAD-box helicase 1)
- AKAP12 (A-kinase anchoring protein 12)
- EEF2 (eukaryotic translation elongation factor 2)
- HSP90AB1 (heat shock protein 90 alpha family class B member 1)
- MAP1B (microtubule associated protein 1B)
- SOS1 (SOS Ras/Rac guanine nucleotide exchange factor 1)
- LGR5 (leucine rich repeat containing G protein-coupled receptor 5)
- GOLGA4 (golgin A4)
- BIRC6 (baculoviral IAP repeat containing 6)
- TENT5A (terminal nucleotidyltransferase 5A)
- DST (dystonin)
- APP (amyloid beta precursor protein)
- PRRC2B (proline rich coiled-coil 2B)
- ZNF292 (zinc finger protein 292)
- FMN1 (formin 1)
- SPTBN1 (spectrin beta, non-erythrocytic 1)
- TIMP3 (TIMP metallopeptidase inhibitor 3)
- LPIN1 (lipin 1)
- FHIT (fragile histidine triad diadenosine triphosphatase)
- JMJD1C (jumonji domain containing 1C)
- ARB2A (ARB2 cotranscriptional regulator A)
- ATXN1 (ataxin 1)
- UBE2H (ubiquitin conjugating enzyme E2 H)
- PABPC1 (poly(A) binding protein cytoplasmic 1)
- PARP14 (poly(ADP-ribose) polymerase family member 14)
- KPNB1 (karyopherin subunit beta 1)
- VEGFA (vascular endothelial growth factor A)
- MKLN1 (muskelin 1)
- HSPD1 (heat shock protein family D (Hsp60) member 1)
- RBPJ (recombination signal binding protein for immunoglobulin kappa J region)
- CDK19 (cyclin dependent kinase 19)
- NRIP1 (nuclear receptor interacting protein 1)
- PDE3A (phosphodiesterase 3A)
- IFI16 (interferon gamma inducible protein 16)
- MINDY2 (MINDY lysine 48 deubiquitinase 2)
- PPP1R12A (protein phosphatase 1 regulatory subunit 12A)
- EIF4A2 (eukaryotic translation initiation factor 4A2)
- TENT2 (terminal nucleotidyltransferase 2)
- MYO6 (myosin VI)
- VCL (vinculin)
- CD36 (CD36 molecule (CD36 blood group))
- PGK1 (phosphoglycerate kinase 1)
- RTN4 (reticulon 4)
- H3-3B (H3.3 histone B)
- TRA2A (transformer 2 alpha homolog)
- CASK (calcium/calmodulin dependent serine protein kinase)
- PRRC2C (proline rich coiled-coil 2C)
- CEP350 (centrosomal protein 350)
- FAM13A (family with sequence similarity 13 member A)
- SCN9A (sodium voltage-gated channel alpha subunit 9)
- CREBBP (CREB binding lysine acetyltransferase)
- NDRG1 (N-myc downstream regulated 1)
- PLAT (plasminogen activator, tissue type)
- RLF (RLF zinc finger)
- DKK2 (dickkopf Wnt signaling pathway inhibitor 2)
- RET (ret proto-oncogene)
- AUTS2 (activator of transcription and developmental regulator AUTS2)
- ANK3 (ankyrin 3)
- EGLN1 (egl-9 family hypoxia inducible factor 1)
- ANGPT1 (angiopoietin 1)
- SYNPO2 (synaptopodin 2)
- ARID4B (AT-rich interaction domain 4B)
- DUSP16 (dual specificity phosphatase 16)
- FOXP1 (forkhead box P1)
- TPR (translocated promoter region, nuclear basket protein)
- YWHAG (tyrosine 3-monooxygenase/tryptophan 5-monooxygenase activation protein gamma)
- TCF12 (transcription factor 12)
- TMTC2 (transmembrane O-mannosyltransferase targeting cadherins 2)
- PRKDC (protein kinase, DNA-activated, catalytic subunit)
- KTN1 (kinectin 1)
- SMG1 (SMG1 nonsense mediated mRNA decay associated PI3K related kinase)
- RSRC2 (arginine and serine rich coiled-coil 2)
- SLMAP (sarcolemma associated protein)
- SET (SET nuclear proto-oncogene)
- DNAJA1 (DnaJ heat shock protein family (Hsp40) member A1)
- PTPRE (protein tyrosine phosphatase receptor type E)
- PACS1 (phosphofurin acidic cluster sorting protein 1)
- TNRC6A (trinucleotide repeat containing adaptor 6A)
- USP8 (ubiquitin specific peptidase 8)
- CEMIP2 (cell migration inducing hyaluronidase 2)
- ANO6 (anoctamin 6)
- LRRFIP1 (LRR binding FLII interacting protein 1)
- CHD4 (chromodomain helicase DNA binding protein 4)
- GSK3B (glycogen synthase kinase 3 beta)
- VIM (vimentin)
- DUSP10 (dual specificity phosphatase 10)
- MAP3K1 (mitogen-activated protein kinase kinase kinase 1)
- PALLD (palladin, cytoskeletal associated protein)
- PPP3R1 (protein phosphatase 3 regulatory subunit B, alpha)
- NR4A3 (nuclear receptor subfamily 4 group A member 3)
- GNG2 (G protein subunit gamma 2)
- VWA8 (von Willebrand factor A domain containing 8)
- CARD16 (caspase recruitment domain family member 16)
- LRCH1 (leucine rich repeats and calponin homology domain containing 1)
- CSDE1 (cold shock domain containing E1)
- AOPEP (aminopeptidase O (putative))
- CD55 (CD55 molecule (Cromer blood group))
- HSPA9 (heat shock protein family A (Hsp70) member 9)
- TPM3 (tropomyosin 3)
- ADAM9 (ADAM metallopeptidase domain 9)

Decreased expression (100):
EXT1 NALF1 LSAMP RBMS3 RPL19 LINGO2 PTPRD MAPK10 RPTOR RPL23 NREP PRKCA ROBO2 FRMD4A DIAPH2 PTPRM ZNF804A GMDS MDGA2 CDH10 ANTXR1 MAML2 CPED1 ATRNL1 CTNND1
PITPNC1 FNDC3B CADM1 RPL34 NRG1 THSD4 NPAS2 GSE1 MYCN COL4A6 AFF3 SMYD3 ACTN1 PTMA RNF150 IGFBP3 ROBO1 AKT3 FAM107B DACH2 RPL26 CDK14 DNAH14 EGR1 FNDC3A
RAP1B CORIN PRKG1 CNTN4 LRP1B ARHGAP32 RPS12 IL1RAPL1 SLC5A3 RPS17 TMSB10 RABGAP1L RPL31 COL1A1 ARID1B SYT1 ENSA HSPA5 PTPRG RACK1 TRRAP ENO1 EIF2S3 UNC5C CALD1
USP15 RANBP17 ST6GALNAC3 KIAA1217 NBAS SOD2 CANX IGF2BP2 RPS21 TFRC SCG2 AEBP2 COMMD10 TBC1D22A MT2A ARF1 PHF14 SECISBP2 TPM1 MSI2 HDLBP IGFBP5 ASPM RPL13A VAV2

Set: Sodium Salicylate_CHP-212
Sodium Salicylate perturbation in CHP-212 cell line (Tahoe Therapeutics)
